Organism: Homo sapiens
Source: Enrichr library LINCS L1000 Chem Pert
Set type: genes differentially expressed after treatment with a drug or compound
Resource: https://clue.io/

Up-regulated or higher (38):
- ABCB6 (ATP binding cassette subfamily B member 6 (LAN blood group))
- ABR (ABR activator of RhoGEF and GTPase)
- ALOX5AP (arachidonate 5-lipoxygenase activating protein)
- APOF (apolipoprotein F)
- ASB4 (ankyrin repeat and SOCS box containing 4)
- ATF4 (activating transcription factor 4)
- ATN1 (atrophin 1)
- ATRX (ATRX chromatin remodeler)
- C5 (complement C5)
- CDC14B (cell division cycle 14B)
- CHRDL1 (chordin like 1)
- CLDN18 (claudin 18)
- CRB1 (crumbs cell polarity complex component 1)
- DICER1 (dicer 1, ribonuclease III)
- DSG2 (desmoglein 2)
- DUSP7 (dual specificity phosphatase 7)
- FAM184A (family with sequence similarity 184 member A)
- HAB1
- HDGFL3 (HDGF like 3)
- HLA-DRA (major histocompatibility complex, class II, DR alpha)
- HNRNPA3 (heterogeneous nuclear ribonucleoprotein A3)
- ID4 (inhibitor of DNA binding 4)
- IL22RA1 (interleukin 22 receptor subunit alpha 1)
- IRS4 (insulin receptor substrate 4)
- MARS1 (methionyl-tRNA synthetase 1)
- MDN1 (midasin AAA ATPase 1)
- MELK (maternal embryonic leucine zipper kinase)
- MPP3 (MAGUK p55 scaffold protein 3)
- NOTCH1 (notch receptor 1)
- NOX1 (NADPH oxidase 1)
- P2RY13 (purinergic receptor P2Y13)
- PPIL2 (peptidylprolyl isomerase like 2)
- PPP2R5B (protein phosphatase 2 regulatory subunit B'beta)
- PRAMEF11 (PRAME family member 11)
- PRKX (protein kinase cAMP-dependent X-linked catalytic subunit)
- PRNP (prion protein (Kanno blood group))
- RARB (retinoic acid receptor beta)
- ZNF586 (zinc finger protein 586)

Down-regulated or lower (40):
ACO1 ADCK2 ADSS2 AP1M2 AP3D1 ARL6IP1 ART3 ATP5MJ BAHCC1 BLNK BLOC1S1 CD53 CD55 CHL1 CLEC4M CORO1A CPNE6 CREB1 CREBBP FHL1 FRMPD4 HLA-DMA IFNA2 KIF18B NFX1
NR0B1 NR0B2 NR3C1 TEDC2 ZNF79 ZNF821 ZNF83 ZNF862 ZNF91 ZNHIT3 ZNHIT6 ZSCAN12 ZSCAN16 ZYX ZZEF1

Set: CPC006 HCC515 6H-trifluoperazine dihydrochloride-10.0
